Gene set: CPC006 MCF7 24H-BRD-K28907958-11.1
Species: Homo sapiens
Database: Enrichr library LINCS L1000 Chem Pert
Set type: genes differentially expressed after treatment with a drug or compound
Resource: https://clue.io/

Up-regulated or higher (166):
FERMT2, IFT122, DGCR6L, ABCA1, COLGALT2, KRT5, CNOT4, TMEM258, HNF4G, ITGA2B, DDIT4, ANXA2P1, CTNNAL1, CYP2W1, GABRB3, IGF1R, ARHGEF3, FBXO24, HLA-DRA, CFH, ENC1, CYP1A2, KCNK7, PTN, ABHD6,
HLTF, AKT1, APOE, HLA-F-AS1, ITPR1, CNPPD1, TRIM13, SMC1A, CD47, COMMD8, APEH, HSPA13, TAF1A, CBLL1, CSF2, ITGA4, ARL4A, ALOX5AP, CAV2, HCG4B, GDF10, CAV3, CCL25, G6PD, GMDS,
COL1A1, ASMTL, C2CD5, TBC1D1, CPD, ITCH, BHLHE40, CCR9, ETV2, ASB4, ELAVL2, GHR, SH3BP5, HERC5, MYO1F, BAG4, FBXW10B, CYP2A7P1, EDEM3, CHRNA2, ARPC2, TMEM230, ENPP1, HEBP1, APMAP,
RAC2, ARID4B, ARHGAP33, PTK2B, KIRREL1, H2BC8, AKR1C2, CYLD, PSMB10, ZWINT, ATRAID, ACSBG1, MIA2, BTBD2, GNL3L, DUSP22, IQGAP1, PKP3, OGFRL1, CDC20, ARID5B, APBB2, ADH5, ZWILCH, HTR5A,
ADCYAP1, GNG13, NR1H2, PRNP, HNRNPH2, PACSIN3, SEC63, FOXI1, NPM1, ELOVL6, LIMCH1, PLCE1, TP53BP1, TMEM59L, IDH2, YME1L1, IFT81, TXNRD1, TMEM106C, ATP2B1, ITIH4, TFEB, WSB1, ITGB5, CEP76,
GCFC2, DDB2, HUS1, NRP2, HYMAI, RTN3, RAD50, DICER1, NOP14-AS1, PNP, STXBP1, AURKA, HTR3A, CCDC177, PROS1, CDKN2D, ANGPT2, DDX31, CDC14B, CDH8, TAFAZZIN, MISP, AMACR, UBQLN2, DNMT3L,
HLF, ANXA2P2, SNCA, ITFG2, EI24, FOXL1, AP2S1, TIPARP, ASRGL1, ADCY9, DTL, JMJD7, KCNF1, CRYGB, LIG3, UBE2C

Down-regulated or lower (197):
AAGAB, ABHD2, ACOT13, ACTB, ACTR5, ADAM5, ADCY1, ADGRB3, ADGRF5, ADI1, ADSS2, AGGF1, AGXT, ALAD, AMBN, AMBRA1, AMH, ANKHD1, ANKLE2, ANKRD13C-DT, ANKRD27, ANKRD36BP2, ANXA2, ANXA3, ANXA5,
APAF1, APPBP2, ARHGAP26, ARHGDIB, ARHGEF10, ARHGEF40, ARMC8, ARSB, ASB1, ASTN1, ASXL1, ATP2A3, ATP2B1, ATP5MJ, ATP5PB, ATP6AP2, ATP6V0A1, ATP6V0E1, ATP8B4, BABAM2, BACH1, BAD, BCAT1, BCL2A1, BCL6,
BTN3A1, C2, C2CD2, CACNA1I, CADM4, CASP10, CASP3, CAV1, CCNK, CD47, CD6, CD7, CD84, CD86, CDC123, CDC14A, CDH18, CDKL5, CENPA, CES3, CETP, CHD9, CHIC2, CHKA, CHST3,
CIC, CIITA, CLDN9, CNIH1, CNTLN, COA1, COL4A3, COL4A6, COL5A1, CYB5B, CYP2C9, CYP2D6, DAXX, DBN1, DEFB1, DEGS1, DENND5A, DHRS11, DLX4, DNAH17, DNAJC1, DOCK6, DTX3, DUSP3, EED,
EFHD2, EGFR, EIF4G1, ELMO1, ENOPH1, ESRRA, FBRS, FCAR, FERMT2, FGF18, FGFR2, FRAT1, FRAT2, FUBP1, FXYD3, GABBR1, GABRA5, GABRG2, GAP43, GAS7, GAST, GFI1B, GK, GMIP, GML,
GMPR2, GNB3, GNG11, GNPDA1, GOLGA7, GORASP2, GPATCH3, GPLD1, GPM6A, GPR161, GPR25, GPX3, GPX7, GRAMD1C, GRIA2, GRK3, GSTA1, GTF2A1, GTPBP4, GUCA2B, GUCY1A2, H2AC6, H2AC8, H2AZ2, H2BC5,
HAMP, HGF, HNRNPC, HROB, IARS2, IL1B, ITGA2B, ITGB5, KIF14, KIFBP, LAGE3, LINC01558, LSR, MYL9, NENF, NET1, NGRN, OXCT1, PIP4K2B, PPID, PRUNE1, PSME2, PTPN13, PTPN21, RPN1,
SATB1, SLC2A9, SMARCC1, STAT5B, TENT5A, TFDP1, TIMM10B, TIMM17B, TOR1A, TRAPPC6A, TRIB3, TRMT5, TSPAN3, TSR3, TXNL4B, WASF3, ZC2HC1C, ZNF862, ZSCAN12, ZSCAN16, ZYX, ZZEF1
